MCF7 AZACITIDINE 100NM 24H
Homo sapiens, Enrichr library Sciplex Drug Perturbation Signatures 2025

Set type: genes differentially expressed after treatment with a drug or compound
Resource: https://jaspar.elixir.no/

Up-regulated or higher (497):
ABAT ABCA3 ABCC3 ABCC5 ABHD17C ACOX1 ADAT1 ADCY8 AFG2A AGL AHCYL2 AHDC1 AKAP10 AKAP13 AKAP8 ALKBH1 ANK3 ANKAR ANKH ANKRD13D ANKRD17 ANKRD52 ANO6 ANXA2 ANXA7
AOPEP AP2M1 AP3D1 APBB2 APMAP ARFGEF2 ARHGAP10 ARHGAP12 ARID1A ARID4A ARID5B ARL5B ARSG ARTN ASF1B ASH1L ATG7 ATP5F1E ATP6V0D1 ATP8B2 ATRNL1 ATXN7 B4GALT1 BABAM2 BASP1
BCAS3 BCAS4 BCL2L1 BCL2L13 BCOR BMPR1A BMPR1B BRAF BSG BTBD7 CABIN1 CACNA1C CADM1 CALCR CAMK2D CAMK2G CAMKMT CAP1 CASP8AP2 CCDC7 CCNC CCSER2 CCT4 CCT5 CCT7
CD151 CDC123 CDC14A CDR2 CEMIP2 CENPB CEP162 CERS6 CGN CHD1 CLDN4 CLEC16A CLPTM1L CLPX CLTC CMTM8 CNOT6 COG4 COG5 COPA CORO1B COX6C COXFA4 CRCP CRK
CRY1 CSRP1 CTNNA1 CTSD CUX1 CYB5B CYRIB DCBLD2 DCDC2 DDB2 DDI2 DDX23 DDX24 DDX39B DEAF1 DENND1A DENND4A DERL1 DHRS7B DIP2B DMWD DNAH14 DNMBP DPY19L3 DSTN
DTNA DZIP3 ECHS1 EEF1A2 EEIG1 EHBP1 EIF4B ELMOD3 ELP2 EMCN ENAH ENOSF1 EPB41 EPB41L5 EPN2 ERBB4 ERC1 ERG28 ERI3 ERV3-1 ESR1 ETFA EZR FAF2 FAM193B
FBRS FBRSL1 FBXO34 FBXW11 FBXW8 FDFT1 FHIP1A FHIT FUBP3 FUT8 GALNT15 GAPDH GATAD2A GLDN GNB2 GNPTAB GPALPP1 GPATCH2 GPBP1L1 GPC6 GPHRA GPR137C GPRC5A GRHL2 GTF2IRD1
HADHA HAGH HERC4 HM13 HNRNPD HNRNPF HOOK2 HRNR HS2ST1 HSP90AA1 HSPD1 HUWE1 IGF1R IMMP2L INPP4A INPP4B INVS IREB2 ITGB5 ITPKC JUP KAT6B KCMF1 KCNJ3 KDM2A
KDM6A KIAA0319L KIAA0825 KIAA1217 KMT2E KPNA5 KPNB1 KRIT1 KRT18 KRT19 KRT8 LAMA4 LATS2 LCOR LIN52 LITAF LPP LRP1B LRPAP1 LRRFIP1 LTBP1 LYPD6B M6PR MACF1 MAP2K1
MAP2K3 MAP2K7 MAP3K13 MAP4K3 MAPK9 MAU2 MAX MB21D2 MBD5 MBNL1 MBOAT7 MCU MDGA2 MDK MDM2 MED13L MED14 MED23 MGME1 MLPH MORF4L2 MPZ MRPL19 MRPS21 MRRF
MSI2 MTG2 MTMR4 MTMR6 MUC5AC MXD1 MYC MYCBP2 MYL12A MYL12B MYL6 MYO5C MYO9A MYO9B N4BP2L2 NAPSA NAT10 NCAPG2 NCBP2 NCOA3 NDUFAF6 NFE2L2 NFIB NFX1 NHERF1
NHS NINL NIPBL NKTR NOS1AP NRCAM NRDC NSFL1C NUP160 OSGIN2 PACS1 PAPSS1 PAPSS2 PCDHB16 PCK2 PCMTD1 PDE8A PDIA3 PER2 PGR PHB1 PHKB PHTF1 PHTF2 PHYKPL
PICALM PIGU PIP5K1A PLEKHA6 PLEKHA7 PLIN3 PLOD2 PNISR POGK PPM1D PPP1R13B PPP3CA PPP6R3 PREPL PREX1 PRKAR1B PRKCSH PRKRIP1 PRSS8 PSEN1 PSMA5 PSMA6 PSMD1 PSMD3 PSMD6
PSPC1 PTGES2 PTPN12 PTRH2 PUS7 QRICH1 R3HDM2 RAB1A RABEP1 RAD23B RAD51B RAD51C RAD9A RALGAPA1 RALGPS1 RANBP9 RASAL2 RASSF3 RBBP4 RBM33 RCOR1 REEP3 REV3L RFC4 RHOBTB3
RMND1 RNASEH2A RNF111 RNF115 RNF168 RNF40 RPL18 RPLP1 RPS11 RPS15 RPS18 RPS21 RPS29 RPS6KA5 RSL24D1 RUSC2 RYBP S100A10 S100PBP SATB2 SBF2 SCAF1 SCML1 SDHC SEC11A
SENP2 SERINC5 SERPINA3 SEZ6L2 SH3BP4 SHISA9 SIK3 SIMC1 SIPA1L1 SKIC3 SLC16A7 SLC25A1 SLC25A17 SLC27A4 SLC35D2 SLC39A11 SLC39A6 SLC7A6 SLC9A2 SMARCD2 SMG7 SMU1 SNRPA1 SPATS2 SPIRE1
SPOPL SPRING1 SQSTM1 SREBF2 SRPK2 SSH2 ST3GAL1 STARD13 STAU1 STK26 STK38 STRN3 STX5 SUCLA2 SUFU SUGP2 SUPT20H SYMPK SYNGR2 TAF1B TASP1 TBCA TBX2 TCAIM TENT4A
TEX14 TFF1 TGFB2 THADA THUMPD2 TIAM1 TM7SF2 TMEM131 TMEM229B TMEM245 TMEM87A TMPRSS4 TNRC18 TOM1L2 TOP6BL TOR1B TP53 TPM1 TPM4 TRERF1 TRIM37 TRIM4 TRRAP TSPAN14 TSPAN15
TTC17 TTC28 TUBD1 TXNRD1 TXNRD2 TYW1 TYW1B UBAP1 UBE2D2 UBE2K UBE2R2 UBE3C UBE3D UBL4A UBN1 UBP1 UBR5 UGDH URB1 USP34 USP40 USP8 VEGFB VKORC1 VMP1
VPS45 VPS72 WDR26 WDR37 WDR43 WNK1 WSB1 WWTR1 XBP1 XPO1 YWHAZ ZBTB35 ZDHHC17 ZDHHC24 ZFAND3 ZFYVE1 ZNF394 ZNF496 ZNF518A ZNF609 ZNF611 ZNF789

Down-regulated or lower (499):
POTEF, LGALS3BP, BMPR2, INO80, JARID2, GNA14, UBE2O, DDX6, TMPO, RABL6, SRRM1, PCNT, FANCI, PPDPF, USP33, DTNB, FOXP1, CSTPP1, ISG15, NUP58, ANKRD11, PRKG1, FLNA, NF2, ZNF217,
MACROD2, ENO1, LOC112694756, PAWR, PCBP3, BRIP1, DHX15, ADGRG6, NEDD4, BRMS1L, LARGE1, MBTD1, PRKDC, SAPCD2, CLASP1, PRRC2C, HSPB1, ARHGEF3, UBXN7, MBTPS1, COX4I1, TRIM28, PRKAG2, SRRM2, YLPM1,
MUSK, LDLRAD4, ST6GALNAC2, EP400, S100A14, EIF3A, SOS1, NSD2, NR2F2, LAPTM4B, TUG1, GPATCH8, PBX3, PROC, EPHA7, NUP98, ABHD2, ATP2A3, IFI27, AP2S1, ELAPOR1, KCNK6, GOLGB1, LPCAT1, IQANK1,
ANLN, EIF4G2, DSG2, LDLR, CNKSR3, EEF2, TIAM2, UACA, ANKRD26, WDR45, EML4, STX16, FOXA1, RPL6, BRWD1, EIF2AK2, RERG, ZFHX3, TOR1AIP2, POP7, KHSRP, PRDM2, RBM15, RNF216, PFKL,
VOPP1, RAB14, MTCL2, TMBIM6, ANP32B, TMTC2, CYB561, H3-3B, SMCHD1, TAMM41, TCF7L2, TMEM64, KCNK1, BDP1, HIP1, BST2, ATP6V1C1, TFDP2, ACER3, TPT1, PPP4R1, HDGF, KNTC1, KDM5B, CCND1,
ATP9A, FASN, DAAM1, CBX5, DOCK8, USP32, MKI67, SDK1, ANKS1B, SLC7A5, PARP14, RPTOR, CDT1, DSPP, GATA3, BCLAF1, ATG5, MYO1E, PHIP, RBSN, IPO9, DIAPH2, TOPBP1, SHROOM2, CPT1A,
RPS14, ASAP2, RNF150, AGPAT3, ZBTB7A, RXRA, TAF15, VCP, MYO1D, HIBADH, SMC4, SYCP2, HDAC4, RPL10A, ABCA12, CCNT2, IDH2, VCL, SLC38A1, FAM193A, PTGFRN, EIF3H, MALRD1, MOB1A, ADAMTS19,
ARL8B, HSPA8, CARM1, TPST1, NCOA6, SENP5, UBE2G2, TASOR2, PTP4A2, CKAP5, RAB10, TMEM43, MAP3K5, MCCC2, ALPK1, ANAPC5, TRAPPC9, ASCC3, SCAP, DCAF10, ITGA3, HMGB1, TGOLN2, TSG101, NHP2,
RPL4, MARCHF1, TMOD3, SLC19A1, DCAF7, DSTYK, MAN1A2, WWOX, MRTFA, RUNX1, SASH1, SET, KIF20B, PATJ, HLA-E, RPS12, GREB1, CENPF, BTN3A3, STAG2, KCTD20, ZC3H15, CANX, AK1, RPS2,
FBXL18, ZMYM5, STAT1, RPS25, UBE2D3, SHANK2, ACTN1, SYDE2, MAP3K2, NEMF, SIDT1, SYNE2, HS6ST3, MPHOSPH8, RNF213, EP300, MTDH, OSBPL1A, PCDH7, SMARCAD1, SF3B1, PRICKLE2, MAP7, CLTB, DOCK1,
SEMA3C, TET2, PDIA4, SRSF3, PLCB1, ELOVL6, RALY, NALF1, CENPE, SVIL, PRR11, YY1, BCAS1, SETBP1, MGA, LRRC58, TCEAL4, HSPH1, PIEZO1, MRPS18A, DHX40, EMP2, TXNIP, GDE1, TACC1,
JAK1, HSPA5, GNA13, ZZEF1, PCYOX1, SULF2, TRIO, SIN3A, DYNLL1, GDI2, NACC1, PIP4K2A, TXLNG, TMF1, PEBP1, MPP7, VAPB, PHPT1, BMP7, KDM5A, HMCN1, MTREX, ZSWIM5, CHD4, CEP350,
RPL34, DFFA, PERP, GLRX3, CENPC, RANBP17, LLGL2, NAA15, HIPK2, XRCC6, HIBCH, HSP90AB1, SPECC1, CDPF1, PLEC, TTC3, CCSER1, TPR, MCM7, ZNF124, HDLBP, GANAB, KIF13A, ARHGAP21, RTN4RL1,
IL4R, RSF1, ZC3H14, KYNU, EVL, DNMT3A, BRI3BP, TRIP11, SMIM14, DDX17, MSH2, SLC24A3, CALR, REST, TBC1D9, HNRNPA1, SP3, DENND1B, NACA, ZNF718, AAK1, JMJD1C, CUL1, GRB2, DEK,
BCL9L, ITPK1, WASHC5, STK39, MCM3AP, MAGI3, FANCA, NPTN, FUS, BAZ1A, SLC7A2, ACBD6, FMN1, USP9X, CARMIL1, KDELR1, KDM4C, CXXC5, GPCPD1, IFI6, CBFA2T3, MINDY3, VTI1A, FAM120A, MAP3K1,
KMT2C, ADIPOR2, HAT1, ZNRF1, CSNK1A1, GOLM2, POU2F1, NFATC2IP, IGFBP5, SQLE, MAPK1, TANC2, PBRM1, ATP6AP1, UTRN, ERBIN, DSCAM, AHI1, RAB2A, SLAIN2, SNRPB, TBC1D23, USP6NL, WWC1, RPS27,
HACD2, MCM4, GFRA1, LSR, TRAP1, IQGAP1, RUNDC1, NCKAP5, ARID2, ITGB1, SCAMP2, HS3ST3A1, AMMECR1, ADAM10, BCAP31, ATP1A4, CACNG4, YWHAB, CLSTN1, SEC31A, PPM1G, IRS1, BPTF, SCD, TRIM33,
ATP2A2, ZKSCAN1, CCNI, SH3KBP1, MAP3K20, PRKCA, HMGN1, AMZ1, DYNLL2, RPRD2, EXD3, WASF2, PRTG, UVRAG, MACROD1, POLK, KMT2A, ADCY1, AHNAK, RPS6, ELF2, MMAB, PTPRF, PKN2, ZNF292,
IGF2R, LRBA, CLDN3, NRP1, NUMA1, PSD3, UBE2G1, NCAPD2, SAMD1, RAB31, SPTLC2, HECTD1, GMPS, FAF1, AGR2, DNMT1, ATXN1, TAOK1, RNASE1, IRX3, NDUFS6, NUP214, ATAD2, PTGES3, PRR12,
SH3BP5, PODXL, SPDEF, RALGAPA2, ZBTB4, PTEN, TAX1BP1, SNX24, MAZ, BRD4, CTNND2, MROH1, FOXN3, TOP1, IGSF1, SYTL2, NAALADL2, PABPC1, MYO16, SLC35E1, RPL15, CRIP2, RACK1, XRCC5
